Organism: Mus musculus
Source: Enrichr library RNAseq Automatic GEO Signatures Mouse
Set type: genes differentially expressed between conditions of a GEO RNA-seq study

Up-regulated or higher (250):
2200002D01Rik, 4930523C07Rik, Abca13, AC244694.1, Adamts4, Adrm1, Agap1, Ak3, Akr1b7, Alox5, Ankrd35, Aqp1, Arg1, Arhgap27, Arhgef10l, Arl4c, Arnt2, Atn1, Atosb, Atp10b, Atp8b2, Axin2, C2cd2l, C3, Ca14,
Camk1, Ccdc136, Ccdc3, Ccdc92b, Ccn2, Cd24a, Cd40, Cd99l2, Celsr2, Cercam, Cfap298, Cftr, Chchd10, Chst11, Ckmt1, Cldn11, Cldn5, Coch, Col4a3, Colgalt2, Crabp1, Crabp2, Creb3l1, Creld1, Crispld2,
Crtc2, Cryab, Csf1, Cuzd1, Cyp26b1, Cys1, Dad1, Ddt, Dio2, Dlx5, Dpysl3, E030025P04Rik, Rho, Edn1, Edn2, Elapor1, Emp1, Emp2, Epb42, Epn2, Erv3, F11r, F3, Fam169b, Fam3a,
Fbln2, Fermt1, Fgfr1, Fgfrl1, Frs2, Frzb, Fuca1, Fxyd3, Gadd45b, Gadd45g, Galns, Galnt6, Gap43, Rgs16, Gdf10, Gm15427, Gm8797, Golga7b, Gpr176, Gprc5a, Guca2a, Guca2b, H4c9, Hba-a2, Hba-x,
Hexa, Hgfac, Hspb7, Htr2b, Htra3, Ier3, Ifngr2, Ift43, Igfbp5, Impdh1, Inhba, Inmt, Irak2, Itga11, Itga3, Itgb5, Itgb8, Kank3, Kcnk1, Kel, Klk1, Kprp, Lama3, Lcn2, Lgr6,
Lrpap1, Lrrc32, Lsr, Ltbp1, Lum, Macc1, Map6, Mapk13, Marcksl1, Mast2, Mettl24, Mfge8, Mfsd12, Mical3, Misp, Mmp10, Mmp11, Mmp23, Mmrn1, Mras, Mtcl1, Muc1, Muc20, Muc4, Mxra8,
Myh14, Myo18b, Nherf1, Nrgn, Ntrk2, Nupr1, Or2y7, P2rx5, Pacsin3, Padi1, Pam, Pbxip1, Pdgfb, Pdpn, Peds1, Phlda1, Phyhipl, Pigr, Pik3ip1, Pkig, Pla2g2e, Plagl1, Plbd2, Plekho1, Plk3,
Plpp1, Pmepa1, Podn, Ppcdc, Ppp1r12c, Ppp1r15a, Ppp1r9b, Prap1, Prlr, Prnp, Prom1, Prr13, Prrg3, Prrx1, Prss22, Prss35, Ptger3, Rai2, Ramp1, Rasl11a, Rnf25, Robo1, Rras2, Samd11, Sbsn,
Scand1, Scn5a, Sdc4, Sema3b, Serinc2, Serpina1e, Serpinb11, Serpine2, Sf3b5, Sfrp5, Shisa4, Slc16a14, Slc4a1, Slc4a3, Slc66a3, Slc7a14, Sox4, Sprr2d, Sprr2f, Syne1, Tatdn2, Tent5c, Tfpi2, Tgfb1, Tgfb1i1,
Tgfbi, Tjp2, Tmed4, Tmem109, Tmem184a, Tmem213, Tmem234, Tmem45b, Tmprss4, Tnf, Tnfrsf11b, Tnfsf12, Tnnt2, Tpbgl, Tpcn1, Trim63, Trpv6, Tspan1, Uchl1, Ucp2, Usp13, Wbp1, Wfdc1, Zfand2a, Zfp36l1

Down-regulated or lower (250):
H2-M9, Ccdc93, Prps2, Atp13a4, AF529169, Pdzrn3, Mal, Nhs, Ldlr, Pnpt1, Prl3d1, Cyria, Fbn1, Cycs, Smoc1, Kcnk2, Sytl2, Mrc1, Ate1, Rpl23, Stk17b, Sucla2, Hk2, Atp5f1c, Ceacam15,
Pmp22, Atp8b4, Shc1, GM10040, Dhcr24, GM9864, Acat1, Ninl, Gfpt2, Adk, Amy1, Prl3d3, Gm4841, 2210408I21Rik, Tsc22d3, Slc35f2, Gprc5b, Dctd, Abcg3, Acsbg1, Ehbp1, Angpt2, Prkg2, Sned1, Cd36,
Ctnnal1, Lrrc75b, Spn, Nrcam, Etl4, Gspt1, Ascc3, Efemp1, Loxl2, Fh1, Cacybp, S100a4, Scin, F13a1, Tac2, Slc7a8, Ackr3, Irak3, Copb1, Cyp11b1, Aldh3a1, Tmt1b, Magi1, Krt84, Ccnd1,
Pptc7, Fst, Acsl4, Gzma, Ccdc141, Neb, Cdon, Itgb2, Bmp2, Snx10, Usp45, Slf1, Sgo1, Dcst2, Trabd2b, Clint1, Eif3e, Hvcn1, Cd96, Adgrg2, Stard8, Scn7a, Alg11, Pi15, Bco1,
Gm9892, Rhobtb3, Csprs, Rrm2, Pfpl, Phgdh, Fmnl2, Glud1, Pde3b, Pdgfra, Sipa1l1, Inpp4b, Slc26a2, Slc25a13, Ackr4, Cdca7l, Heph, Synm, Nudt5, Hephl1, Cct4, Sash3, Samhd1, Gpr87, P2ry10,
Arap1, Adamtsl1, Pabpc1, Kazald1, Mmut, Gm7609, Gnao1, Plac8, Ptprg, Pdha1, Cog3, Fmo1, Thrsp, Kpna3, Cntn1, Arsb, Fkbp5, Dpep1, Il2rg, Iars1, Aldh6a1, Rapgef3, Atp2a3, Aldh18a1, Eps15,
Susd2, Igf1, Rgs2, Ndufs1, Olfml3, Notum, Kcnd3, Lama2, Rcn1, Slc10a6, Seh1l, Nek4, Sf3b3, Spire1, Gm6863, Gnal, Jak1, Pgap1, Ipo7, Pdgfc, Synpr, Sertad4, Smad9, ADSS, Cfh,
Uvrag, Gm13092, Ifi203, Rpl5-ps2, L1cam, Ccr2, Pcdhb9, Dmd, Prl3d2, Ldhd, Adamts3, Rasgrp1, Snx27, Pros1, Chmp2b, C1qb, Ttk, Emb, Taf9, Gnai3, Tacc2, Cygb, Stab2, Slc2a12, Atp7b,
Amd1, Rtkn2, Map2k6, Sh3kbp1, Ifi205, Jdp2, Khdc1b, Jam3, Clca3a1, Sult1a1, Acss3, Tbpl1, Mettl16, Abat, Dlat, Gbp7, Acot11, Them4, Jarid2, Vat1l, Il1rl2, Itga1, Kalrn, Dio3, Ubash3a,
Hsdl2, Cacnb2, Prl8a1, Ferry3, Klrb1c, Rrp1b, Rpl14-ps1, Birc2, Sv2c, Qtrt2, Tdo2, Ugt1a7c, Clec14a, Gpr141b, Syt7, Kcnab2, Rps27a-ps2, Atoh8, Fads6, Snai2, Iigp1, Casp1, Gpr65, Gm10357, Tent4a

Set: Age-Associated Changes Uterus Decidua GSE98901 1
Study: GSE98901
